IRF9 OE HUMAN GSE50002 CREEDSID GENE 1665 UP
Homo sapiens, ChEA3 benchmark signatures

Content: genes that go up after a single transcription factor is knocked out, knocked down or overexpressed (GEO study)

Genes (212):
ACAA2, ACOT2, ADPRH, AGTR1, ALDOC, ANAPC15, ANXA8, B4GALT3, B9D1, BABAM1, BBS9, BCAT1, BCL3, BNIP3, BOD1, BUB1, CAPN5, CAVIN3, CCL17, CCNG2, CD9, CDC42EP5, CDC45, CDCA3, CDCA5,
CDCA8, CDK19, CDKN1A, CDT1, CEACAM1, CENPM, CENPP, CENPT, CHAC1, CHEK2, CHRDL2, CIART, CMBL, COX7A1, CPS1, CXCL1, CXCL2, CXCL5, CYP2S1, CYP39A1, CYP51A1, DAP, DAPP1, DARS2, DCPS,
DCTPP1, DDIT4, DDX19A, DHCR24, DHCR7, DNAJC22, DPF1, DPYSL5, EDA2R, EDN1, EFNA1, EFNA3, EGLN1, EHF, EIF5A2, ELF3, ELOVL4, ELOVL5, ELOVL6, EPHX1, ERO1A, FAM117B, FAM13A, FAM162A, FBL,
FDPS, FHIP1A, GBE1, GINS4, GJA1, GLIPR2, GNPDA2, GPX2, GRHPR, GSE1, GSTM5, GTF2E2, GUSB, H1-0, H1-1, H2AC4, H2BC14, H2BP2, HERPUD1, HILPDA, HMGCR, HMGCS1, HOMER1, HSF2BP, IDH1,
IDI1, IDS, IGHM, IL33, IL33R, ING2, INPP5J, INSIG1, IRF1, JUP, KCNE3, KCTD17, KRT14, KRT15, KRT17, KRT19, KRT4, KRT79, KYAT3, LARS1, LBH, LHPP, LPIN1, LSM4, LSS,
MED27, MELK, MIR15A, MLH3, MPST, MRPS27, MSMO1, MSRB2, MTHFD1L, MTRR, MUSTN1, MVD, NADK2, NCAPG2, NDRG2, NFKBIA, NFKBIZ, NPY, NR1I3, NT5DC2, NUP43, OGFOD1, PAM, PBK, PCK2,
PDK1, PDK2, PFKM, PFKP, PIMREG, PJVK, PLOD2, PMF1, PMVK, POLE3, PPP1R1B, PRIM1, PTGS1, PYCR1, PYM1, RAB27A, RBM47, REEP4, RNASEH2C, RPL7, RPS19, RPUSD3, RPUSD4, S100A4, SCGB1A1,
SCRN3, SEC13, SELENBP1, SLC10A4, SLC7A11, SMTNL2, SNORA31, SNORA44, SNORD118, SNORD35A, SNORD35B, SNX7, SPIDR, SPP1, SPRYD3, SQLE, SRD5A1, SRL, STING1, STOML2, SYNM, TBC1D7, TDG, TMED9, TMEM100,
TMEM45B, TMEM97, TNNT2, TPH1, TSNAX, TXNIP, VILL, WDR54, WDR76, WDR83OS, ZCCHC24, ZCWPW1
